Organism: Homo sapiens
Source: Enrichr library LINCS L1000 Chem Pert
Set type: genes differentially expressed after treatment with a drug or compound
Resource: https://clue.io/

Up-regulated or higher (93):
JUN, CDC45, CBLL1, ADCY2, AMT, PMM2, ATP5MJ, AASS, CCKAR, ABCA1, IQGAP1, C2CD5, DICER1, CDH15, MAP2K2, ABAT, CLN3, MPC2, C12orf43, CLEC4A, CCNA2, WASHC3, CGGBP1, ATP6V1C1, RBM15B,
CASKIN2, SYNGR3, EDEM3, CANT1, CCL25, USP14, MYRF, BLCAP, JPT2, SLC35F6, ERGIC3, ADCYAP1, ASRGL1, DUT, ANKRD12, MBNL2, TP53, CEP97, ALDOB, FOXC2, ERLIN1, PLCE1, CRY2, RRP8, TMEM97,
NUP62, EP300, LYRM1, TMEM258, LOXL1, PRKAR1B, FZR1, PTK2B, DTL, C11ORF48, PRKAR1A, MELK, ASF1A, ADAM11, APOE, ALDH18A1, B9D2, CD81, STX1A, DCAF10, SMC1A, XK, CCDC6, APEH, CDHR1,
HSPH1, PKP3, HTR5A, ZNF586, DPM2, CRBN, BNC2, CETN1, CDC25B, DAG1, POLD4, HSD17B11, DOCK6, RPAP1, APPBP2, CFH, ADH5, ATAD2

Down-regulated or lower (66):
GNA11 ZP2 IFT122 CD14 CABIN1 CR2 DCK DDO H2AC6 FN3K ZNF839 IDS AQP1 TENT4A CMA1 IGF2R CNOT4 BCL6 TFCP2 MSH6 CHMP6 TRAM2 CHST3 HNRNPL PIK3R4
BATF ADGRA2 SPTAN1 TEDC2 CBFB CTTN TNIP1 CETN3 AGGF1 LOX COPB2 EED GPRC5B PARM1 POU4F2 ZPBP YRDC SMNDC1 EFCAB14 CBLB TGFBR2 ACKR4 SGF29 FOLH1 PTK2
NOTCH1 PRKACA DPT GUCY1A2 NRP1 DEPP1 ADK CPOX LDB3 ARL1 POLR1HASP AMH DICER1 CDK10 PSMG1 CPSF7

Set: CPC008 VCAP 24H-ncgc00182362-01-10.0
